Organism: Homo sapiens
Source: Harmonizome dataset LINCS L1000 CMAP Signatures of Differentially Expressed Genes for Small Molecules
Set type: small molecule perturbation
Association: gene-small molecule associations by differential expression of gene following small molecule perturbation
Measurement: gene expression by L1000 assay

Increased expression (78):
1060P11.3, AARS1, ALDOC, ARHGEF2, ARMCX3, ASNS, ASXL2, ATF3, ATF4, BHLHE40, CARS1, CBS, CCNG2, CD163, CD55, CDK5RAP3, CDKN1A, CHAC1, COMP, CYP1B1, DDIT3, DDIT4, DNAJB9, DNAJC10, DUSP1,
DUSP4, EIF4EBP1, ENO2, FADS1, FN1, FOXO3, GADD45A, GARS1, GDF15, H2AC6, H2BC21, HDLBP, HES1, HMGCS1, HMOX1, IFRD1, KRT81, LDLR, MKNK2, MSMO1, NEU1, NFIL3, NFKBIA, NUCB2, NUPR1,
PCK2, PHGDH, RAP1GAP, SARS1, SCD, SHMT2, SLC1A4, SLC2A3, SLC3A2, SQSTM1, STC2, TARS1, TFF1, TIPARP, TNC, TPP1, TSC22D3, TSKU, VAT1, VCAN, VEGFA, WARS1, WDR45, WIPI1, YARS1,
ZBTB20, ZMYND8, ZNF91

Decreased expression (78):
RRM2 GRWD1 H4C3 GINS2 BIRC5 SMC2 MCM4 MYCBP COL3A1 MYBL2 MAD2L1 UBE2C DTL POSTN H2AX WWTR1 ITGAE RBP1 TYMS CSE1L RAD51AP1 PSMB3 MRPL13 CCNA2 OIP5
POLE2 SOSTDC1 PTPRN2 TARP EXO1 PPIF MCM5 ASF1B MCM6 CENPN CYC1 MELK RAD51C TMPO LUM MCM10 STMN1 TFRC TOR1A RAD51 CDC25A CA2 TUBB4B NR2F1 CDC42
FABP5 CDC6 NCAPH CDC45 LIG1 ATAD2 MSMB TMEM14A CCNE2 PCLAF ZWINT RFC5 CDK1 NR2F2 PCNA FANCI DSCC1 MCM2 RFC3 HOPX PBK TRIP13 TK1 COX7B GINS1
FEN1 IGFBP7 CD58

Set: BRD-K45818044_-666_MCF7_24.0_h_10.0_um
